Set: CPC009 VCAP 24H-BRD-A43640821-10.0
Species: Homo sapiens
Database: Enrichr library LINCS L1000 Chem Pert
Set type: genes differentially expressed after treatment with a drug or compound
Resource: https://clue.io/

Up-regulated or higher (62):
- ACTL8 (actin like 8)
- ADCYAP1 (adenylate cyclase activating polypeptide 1)
- ANKRD2 (ankyrin repeat domain 2)
- ANKRD27 (ankyrin repeat domain 27)
- ANXA11 (annexin A11)
- APAF1 (apoptotic peptidase activating factor 1)
- ARHGDIB (Rho GDP dissociation inhibitor beta)
- ARMC8 (armadillo repeat containing 8)
- ASB1 (ankyrin repeat and SOCS box containing 1)
- ATP2B1 (ATPase plasma membrane Ca2+ transporting 1)
- ATP5MJ (ATP synthase membrane subunit j)
- ATP6V0A1 (ATPase H+ transporting V0 subunit a1)
- BOP1 (BOP1 ribosomal biogenesis factor)
- BTN3A1 (butyrophilin subfamily 3 member A1)
- C2CD2 (C2 calcium dependent domain containing 2)
- CD47 (CD47 molecule)
- CD84 (CD84 molecule)
- CD86 (CD86 molecule)
- CDH18 (cadherin 18)
- CDKL5 (cyclin dependent kinase like 5)
- CENPA (centromere protein A)
- CEP104 (centrosomal protein 104)
- CGGBP1 (CGG triplet repeat binding protein 1)
- CHD8 (chromodomain helicase DNA binding protein 8)
- CHIC2 (cysteine rich hydrophobic domain 2)
- CIC (capicua transcriptional repressor)
- CLDN9 (claudin 9)
- COL4A6 (collagen type IV alpha 6 chain)
- COL5A1 (collagen type V alpha 1 chain)
- CYP2D6 (cytochrome P450 family 2 subfamily D member 6 (gene/pseudogene))
- DAXX (death domain associated protein)
- DEGS1 (delta 4-desaturase, sphingolipid 1)
- DLGAP2 (DLG associated protein 2)
- DPM2 (dolichyl-phosphate mannosyltransferase subunit 2, regulatory)
- EFCAB11 (EF-hand calcium binding domain 11)
- EIF4G1 (eukaryotic translation initiation factor 4 gamma 1)
- ELMO1 (engulfment and cell motility 1)
- FGF18 (fibroblast growth factor 18)
- FRAT2 (FRAT regulator of Wnt signaling pathway 2)
- FUBP1 (far upstream element binding protein 1)
- GFI1B (growth factor independent 1B transcriptional repressor)
- GNL3L (G protein nucleolar 3 like)
- GPATCH3 (G-patch domain containing 3)
- GPR25 (G protein-coupled receptor 25)
- GRK3 (G protein-coupled receptor kinase 3)
- GTF2A1 (general transcription factor IIA subunit 1)
- GUCA2B (guanylate cyclase activator 2B)
- H2BC5 (H2B clustered histone 5)
- HNRNPH2 (heterogeneous nuclear ribonucleoprotein H2)
- HROB (homologous recombination factor with OB-fold)
- ITGB5 (integrin subunit beta 5)
- KLF9 (KLF transcription factor 9)
- LAGE3 (L antigen family member 3)
- LYRM1 (LYR motif containing 1)
- OXCT1 (3-oxoacid CoA-transferase 1)
- PSME2 (proteasome activator subunit 2)
- RPN1 (ribophorin I)
- STAT5B (signal transducer and activator of transcription 5B)
- TFDP1 (transcription factor Dp-1)
- TIMM17B (translocase of inner mitochondrial membrane 17B)
- ZC2HC1C (zinc finger C2HC-type containing 1C)
- ZNF586 (zinc finger protein 586)

Down-regulated or lower (14):
- CSGALNACT2 (chondroitin sulfate N-acetylgalactosaminyltransferase 2)
- DSP (desmoplakin)
- SMC3 (structural maintenance of chromosomes 3)
- CORO1A (coronin 1A)
- CPSF7 (cleavage and polyadenylation specific factor 7)
- NMT1 (N-myristoyltransferase 1)
- ELK4 (ETS transcription factor ELK4)
- ATP6V1E1 (ATPase H+ transporting V1 subunit E1)
- HNRNPL (heterogeneous nuclear ribonucleoprotein L)
- TAF1D (TATA-box binding protein associated factor, RNA polymerase I subunit D)
- APOC4 (apolipoprotein C4)
- CMA1 (chymase 1)
- IGLV6-57 (immunoglobulin lambda variable 6-57)
- SMNDC1 (survival motor neuron domain containing 1)
